LJP006 A375 24H-OSI-027-3.33
Homo sapiens, Enrichr library LINCS L1000 Chem Pert

Set type: genes differentially expressed after treatment with a drug or compound
Resource: https://clue.io/

Up-regulated or higher (87):
KYNU, LEF1, RGS10, RHOV, STX1A, ANKRD36B, LOC100272216, ELK3, SOD2, TRD, DGLUCY, PAN2, MX2, PLA2G2A, NOP53, LXN, GSDMB, TM4SF1, CST1, HMG20B, IFI6, HMGA2, PDGFRL, MMP3, H2AC6,
TUSC3, ITGA6, TMEM63A, LONP2, KRT20, NT5E, GDF15, TFPI2, IFI27, ABCC4, RAB29, LETMD1, SLC6A15, CAPN3, NOTCH2NLA, IGF1R, PLCB4, HLA-DRA, LGALS3BP, EPS8, VWA8, HLA-DPA1, MUC2, ATP9A, TSPAN4,
OAS1, STAT1, PHLDA1, HLA-DQA1, SATB1, ABLIM1, NAP1L1, TCF7L2, FOLR1, HERC6, NPM1, TFPI, CSAD, SCG5, DUOX2, ZNF277, CASP1, CCNB1IP1, NPDC1, CLDN3, ISG15, LINC00342, CD55, EEF1A2, EIF3M,
COL10A1, HBB, MAGEA3, CTSK, RSRP1, SERPINF1, HLA-DPB1, VPS13C, RPL31, SNHG32, GOLGA8A, F2RL1

Down-regulated or lower (48):
- TUBB4B (tubulin beta 4B class IVb)
- SLC2A5 (solute carrier family 2 member 5)
- CTSZ (cathepsin Z)
- GPX3 (glutathione peroxidase 3)
- DEFB1 (defensin beta 1)
- CDC6 (cell division cycle 6)
- GATM (glycine amidinotransferase)
- SCGB1D2 (secretoglobin family 1D member 2)
- DBI (diazepam binding inhibitor, acyl-CoA binding protein)
- PDZK1 (PDZ domain containing 1)
- PPP1R3C (protein phosphatase 1 regulatory subunit 3C)
- LCP1 (lymphocyte cytosolic protein 1)
- CDC42 (cell division cycle 42)
- SNRNP25 (small nuclear ribonucleoprotein U11/U12 subunit 25)
- RGS2 (regulator of G protein signaling 2)
- DDIT4 (DNA damage inducible transcript 4)
- MCM10 (minichromosome maintenance 10 replication initiation factor)
- CLU (clusterin)
- ALOX5AP (arachidonate 5-lipoxygenase activating protein)
- KRT6A (keratin 6A)
- DHCR24 (24-dehydrocholesterol reductase)
- CCNE2 (cyclin E2)
- TUBA4A (tubulin alpha 4a)
- KRT14 (keratin 14)
- PGK1 (phosphoglycerate kinase 1)
- SFN (stratifin)
- SLC16A1 (solute carrier family 16 member 1)
- ENPP2 (ectonucleotide pyrophosphatase/phosphodiesterase 2)
- PGC (progastricsin)
- CYB5A (cytochrome b5 type A)
- SEL1L3 (SEL1L family member 3)
- RBX1 (ring-box 1)
- RGCC (regulator of cell cycle)
- LPL (lipoprotein lipase)
- AOC1 (amine oxidase copper containing 1)
- IGFBP2 (insulin like growth factor binding protein 2)
- GSTP1 (glutathione S-transferase pi 1)
- SESN1 (sestrin 1)
- C4BPA (complement component 4 binding protein alpha)
- IDI1 (isopentenyl-diphosphate delta isomerase 1)
- MLLT11 (MLLT11 transcription factor 7 cofactor)
- KRT5 (keratin 5)
- MYBL2 (MYB proto-oncogene like 2)
- FGFR3 (fibroblast growth factor receptor 3)
- IMPA2 (inositol monophosphatase 2)
- AMD1 (adenosylmethionine decarboxylase 1)
- SPINK5 (serine peptidase inhibitor Kazal type 5)
- FOLR1 (folate receptor alpha)
